# LJP005 A549 24H-roscovitine-10

Organism: Homo sapiens
Source: Enrichr library LINCS L1000 Chem Pert
Set type: genes differentially expressed after treatment with a drug or compound
Resource: https://clue.io/

Up-regulated or higher (53):
- AKR1C1 (aldo-keto reductase family 1 member C1)
- AKR1C2 (aldo-keto reductase family 1 member C2)
- AKR1C3 (aldo-keto reductase family 1 member C3)
- ALCAM (activated leukocyte cell adhesion molecule)
- ANXA1 (annexin A1)
- ASCL1 (achaete-scute family bHLH transcription factor 1)
- ASPN (asporin)
- BTG3 (BTG anti-proliferation factor 3)
- C3 (complement C3)
- CAVIN1 (caveolae associated protein 1)
- CCL2 (C-C motif chemokine ligand 2)
- CCNE2 (cyclin E2)
- CFB (complement factor B)
- CYP1B1 (cytochrome P450 family 1 subfamily B member 1)
- DCLK1 (doublecortin like kinase 1)
- DPYSL3 (dihydropyrimidinase like 3)
- EPCAM (epithelial cell adhesion molecule)
- FHL1 (four and a half LIM domains 1)
- FN1 (fibronectin 1)
- FOSL1 (FOS like 1, AP-1 transcription factor subunit)
- GJA1 (gap junction protein alpha 1)
- GREM1 (gremlin 1, DAN family BMP antagonist)
- GRIA2 (glutamate ionotropic receptor AMPA type subunit 2)
- H2BC5 (H2B clustered histone 5)
- IFI27 (interferon alpha inducible protein 27)
- IGF1 (insulin like growth factor 1)
- IGFBP6 (insulin like growth factor binding protein 6)
- ISG15 (ISG15 ubiquitin like modifier)
- KRT19 (keratin 19)
- KRT7 (keratin 7)
- KRT8 (keratin 8)
- LGALS3BP (galectin 3 binding protein)
- MXRA5 (matrix remodeling associated 5)
- MYOF (myoferlin)
- NTRK2 (neurotrophic receptor tyrosine kinase 2)
- P4HTM (prolyl 4-hydroxylase, transmembrane)
- PAWR (pro-apoptotic WT1 regulator)
- PODXL (podocalyxin like)
- POSTN (periostin)
- PRNP (prion protein (Kanno blood group))
- RFNG (RFNG O-fucosylpeptide 3-beta-N-acetylglucosaminyltransferase)
- SAT1 (spermidine/spermine N1-acetyltransferase 1)
- SDC4 (syndecan 4)
- SEMA3C (semaphorin 3C)
- SERPINA3 (serpin family A member 3)
- SFN (stratifin)
- SFRP4 (secreted frizzled related protein 4)
- SFTPA2 (surfactant protein A2)
- SNAI2 (snail family transcriptional repressor 2)
- TCEA2 (transcription elongation factor A2)
- TFPI2 (tissue factor pathway inhibitor 2)
- THBS2 (thrombospondin 2)
- ZNF91 (zinc finger protein 91)

Down-regulated or lower (46):
ACSL1, ATP6V0E1, AUTS2, BANK1, C7, CDKN1B, CHST11, CHST2, DAPK1, DDX3Y, DEFB1, FLRT3, FOLR1, GNAS, GNE, GRB14, GTPBP8, H1-10, HBB, HLA-DQA1, HOXC10, HSPA2, IMPA2, LPAR6, MAGEA1,
MAGEA12, MAGEA3, MAGEA6, MCAM, ME1, PLAGL1, PNRC1, POU2AF1, PROM1, RPL38, RPS11, S100A12, S100A8, S100A9, SATB1, ST3GAL6, TBL1X, TCF4, TENT5C, TSPAN8, USP6NL
